Gene list: LJP008 A375 24H-dasatinib-0.04
Species: Homo sapiens
Database: Enrichr library LINCS L1000 Chem Pert
Set type: genes differentially expressed after treatment with a drug or compound
Resource: https://clue.io/

Up-regulated or higher (86):
- SERPINB1 (serpin family B member 1)
- ABCC4 (ATP binding cassette subfamily C member 4 (PEL blood group))
- PLEKHB1 (pleckstrin homology domain containing B1)
- RETREG1 (reticulophagy regulator 1)
- LGALS3BP (galectin 3 binding protein)
- CDH17 (cadherin 17)
- LGALS4 (galectin 4)
- PCDH9 (protocadherin 9)
- WLS (Wnt ligand secretion mediator)
- HNMT (histamine N-methyltransferase)
- PLCB4 (phospholipase C beta 4)
- DNAJC12 (DnaJ heat shock protein family (Hsp40) member C12)
- CD55 (CD55 molecule (Cromer blood group))
- SKIC8 (SKI8 subunit of superkiller complex)
- SCCPDH (saccharopine dehydrogenase (putative))
- NR4A2 (nuclear receptor subfamily 4 group A member 2)
- MYO6 (myosin VI)
- SLC67A1 (solute carrier family 67 member 1)
- GATA6 (GATA binding protein 6)
- PHYH (phytanoyl-CoA 2-hydroxylase)
- REG1A (regenerating family member 1 alpha)
- CEMIP2 (cell migration inducing hyaluronidase 2)
- NDRG1 (N-myc downstream regulated 1)
- PRKD1 (protein kinase D1)
- AIM2 (absent in melanoma 2)
- QPCT (glutaminyl-peptide cyclotransferase)
- RHOV (ras homolog family member V)
- PERP (p53 apoptosis effector related to PMP22)
- CDIPT (CDP-diacylglycerol--inositol 3-phosphatidyltransferase)
- TSPAN13 (tetraspanin 13)
- BACE2 (beta-secretase 2)
- EPB41L3 (erythrocyte membrane protein band 4.1 like 3)
- BCL2A1 (BCL2 related protein A1)
- GSPT2 (G1 to S phase transition 2)
- GPX2 (glutathione peroxidase 2)
- XK (X-linked Kx blood group antigen, Kell and VPS13A binding protein)
- DYNLT3 (dynein light chain Tctex-type 3)
- ATP9A (ATPase phospholipid transporting 9A)
- MXI1 (MAX interactor 1, dimerization protein)
- GPR137B (G protein-coupled receptor 137B)
- TRIM2 (tripartite motif containing 2)
- MVP (major vault protein)
- TM7SF2 (transmembrane 7 superfamily member 2)
- RCN1 (reticulocalbin 1)
- ID4 (inhibitor of DNA binding 4)
- TUBA1A (tubulin alpha 1a)
- DMBT1 (deleted in malignant brain tumors 1)
- GLRX (glutaredoxin)
- PON2 (paraoxonase 2)
- TPD52L1 (TPD52 like 1)
- BAMBI (BMP and activin membrane bound inhibitor)
- SELENBP1 (selenium binding protein 1)
- ADD3 (adducin 3)
- ERBB2 (erb-b2 receptor tyrosine kinase 2)
- TST (thiosulfate sulfurtransferase)
- CYFIP2 (cytoplasmic FMR1 interacting protein 2)
- MMP12 (matrix metallopeptidase 12)
- CD24 (CD24 molecule)
- FZD7 (frizzled class receptor 7)
- HERC6 (HECT and RLD domain containing E3 ubiquitin protein ligase family member 6)
- ERBB3 (erb-b2 receptor tyrosine kinase 3)
- KIF5C (kinesin family member 5C)
- DDX17 (DEAD-box helicase 17)
- TRAF5 (TNF receptor associated factor 5)
- PRAF2 (PRA1 domain family member 2)
- COLEC12 (collectin subfamily member 12)
- NPAS2 (neuronal PAS domain protein 2)
- CLCA1 (chloride channel accessory 1)
- COQ8A (coenzyme Q8A)
- CXCL11 (C-X-C motif chemokine ligand 11)
- ME2 (malic enzyme 2)
- GBP2 (guanylate binding protein 2)
- PTCH1 (patched 1)
- TOX3 (TOX high mobility group box family member 3)
- ACOX2 (acyl-CoA oxidase 2)
- LXN (latexin)
- HEPH (hephaestin)
- RNF128 (ring finger protein 128)
- ATP10B (ATPase phospholipid transporting 10B (putative))
- ABCC3 (ATP binding cassette subfamily C member 3)
- HLA-DMA (major histocompatibility complex, class II, DM alpha)
- IGFBP3 (insulin like growth factor binding protein 3)
- SLC12A2 (solute carrier family 12 member 2)
- LGR4 (leucine rich repeat containing G protein-coupled receptor 4)
- MINDY1 (MINDY lysine 48 deubiquitinase 1)
- TXNIP (thioredoxin interacting protein)

Down-regulated or lower (71):
AKR1C1, AKR1C2, ARHGDIB, ATAD2, BIRC5, BRCA1, CD36, CDC42, CDCA3, CENPU, CLEC2B, CLPX, COPS7A, CX3CR1, CXCL12, DHRS2, DKK1, DLK1, DST, DTL, EFHD2, EGFR, EREG, FABP4, FCER1A,
FOXM1, GABRP, GINS2, GJA1, GTSE1, HBB, HOXC10, HOXC6, IGFBP7, KIF14, KIF20A, KLK5, KRT17, KRT5, KRT7, LAPTM5, LTF, MAPK6, MSMB, MYBL2, NFIB, NR2F2, OIP5, PECAM1, PEG10,
PLAC8, PLK1, PLK2, POLE2, QKI, RAD23B, S100A8, SCGB1D2, SCGB2A2, SERPINA1, SKP2, SNCAIP, STAT1, STMN1, TACSTD2, TFF3, TFPI2, TOP2A, TPBG, YKT6, ZMYM2
